# Furosemide_NCI-H596

Organism: Homo sapiens
Source: Harmonizome dataset Tahoe Therapeutics Tahoe 100M Perturbation Atlas
Set type: drug perturbation
Association: gene-drug perturbation associations by differential expression of gene following drug perturbation
Measurement: gene expression by RNA-seq

Furosemide perturbation in NCI-H596 cell line (Tahoe Therapeutics)

Increased expression (48):
IMMP2L, ELL2, PDE4D, PDE10A, LAMB3, SMURF1, P3H2, PSD3, HNRNPA2B1, ANXA2, TXNRD1, EXT1, EGFR, PITPNC1, ITGB1, EPS8, RABGEF1, FNDC3B, GRAMD1B, LAMA4, TRIO, TPT1, PPFIBP1, PTK2, KANSL1,
NDRG1, PHF3, GLS2, PRKCA, STC1, EXOC4, PRRC2C, FMNL2, ATXN1, RPL19, ZNF609, PLOD2, RORA, RAP1B, BRIP1, RPL23, ARHGAP26, NAMPT, TEAD1, DCBLD2, RPL26, OSMR, RPS6

Decreased expression (73):
FN1, HSPA5, PKM, ROBO2, TMSB10, MMAB, AKAP12, COL5A2, RIGI, VIM, HMGA2, NF1, PGK1, P4HA1, NAP1L1, RPL35A, GAPDH, B2M, HERC4, MDM2, GPC6, MAP4, SLC38A2, COL6A3, LMO7,
RPL11, SERPINE1, TAS2R14, MAP1B, ANKRD11, GBE1, HSP90B1, RNF213, RPS8, LRRFIP1, NAV1, CCNI, HSP90AB1, ERO1A, RPS3, LDHA, PRELID2, FOXP1, RPL34, ERRFI1, RUNX1, AKAP13, NKD1, JARID2, SLC2A3,
ADAMTS6, FTH1, PABPC1, FLNB, PTMA, SPTBN1, NFAT5, NALF1, PCCA, HSP90AA1, TBC1D22A, MYO1E, AGAP1, HLA-B, NCOA3, JMJD1C, AHNAK, MYO10, IGF2BP2, IGFBP3, ZBTB20, SGIP1, ASPH
